Organism: Homo sapiens
Source: Enrichr library LINCS L1000 Chem Pert
Set type: genes differentially expressed after treatment with a drug or compound
Resource: https://clue.io/

Up-regulated or higher (83):
- TNFAIP2 (TNF alpha induced protein 2)
- TNFAIP3 (TNF alpha induced protein 3)
- CXCL8 (C-X-C motif chemokine ligand 8)
- SGCE (sarcoglycan epsilon)
- CBS (cystathionine beta-synthase)
- NIBAN1 (niban apoptosis regulator 1)
- EMX2 (empty spiracles homeobox 2)
- RTN1 (reticulon 1)
- TNFSF10 (TNF superfamily member 10)
- CEBPD (CCAAT enhancer binding protein delta)
- RELB (RELB proto-oncogene, NF-kB subunit)
- CLU (clusterin)
- BAD (BCL2 associated agonist of cell death)
- DMD (dystrophin)
- IL1B (interleukin 1 beta)
- BIRC3 (baculoviral IAP repeat containing 3)
- TXNIP (thioredoxin interacting protein)
- CCNG2 (cyclin G2)
- IGFBP5 (insulin like growth factor binding protein 5)
- MAP3K8 (mitogen-activated protein kinase kinase kinase 8)
- IL32 (interleukin 32)
- C1S (complement C1s)
- NFIL3 (nuclear factor, interleukin 3 regulated)
- FABP7 (fatty acid binding protein 7)
- CXCL10 (C-X-C motif chemokine ligand 10)
- CD24 (CD24 molecule)
- NUPR1 (nuclear protein 1, transcriptional regulator)
- ASNS (asparagine synthetase (glutamine-hydrolyzing))
- PMAIP1 (phorbol-12-myristate-13-acetate-induced protein 1)
- ATF3 (activating transcription factor 3)
- EGFR (epidermal growth factor receptor)
- PSAT1 (phosphoserine aminotransferase 1)
- ARID5B (AT-rich interaction domain 5B)
- BCL6 (BCL6 transcription repressor)
- CXCL2 (C-X-C motif chemokine ligand 2)
- SORBS1 (sorbin and SH3 domain containing 1)
- BLVRB (biliverdin reductase B)
- CFLAR (CASP8 and FADD like apoptosis regulator)
- BIRC2 (baculoviral IAP repeat containing 2)
- NEDD9 (neural precursor cell expressed, developmentally down-regulated 9)
- PDZD2 (PDZ domain containing 2)
- VCAM1 (vascular cell adhesion molecule 1)
- MBNL2 (muscleblind like splicing regulator 2)
- DDIT4 (DNA damage inducible transcript 4)
- TOB1 (transducer of ERBB2, 1)
- IFI6 (interferon alpha inducible protein 6)
- CELF2 (CUGBP Elav-like family member 2)
- ALDH6A1 (aldehyde dehydrogenase 6 family member A1)
- TICAM1 (TIR domain containing adaptor molecule 1)
- GRAMD2B (GRAM domain containing 2B)
- GDF15 (growth differentiation factor 15)
- TSC22D3 (TSC22 domain family member 3)
- CTH (cystathionine gamma-lyase)
- CCL20 (C-C motif chemokine ligand 20)
- CD36 (CD36 molecule (CD36 blood group))
- ATP2B4 (ATPase plasma membrane Ca2+ transporting 4)
- CDKN1C (cyclin dependent kinase inhibitor 1C)
- OPTN (optineurin)
- ADAMTS5 (ADAM metallopeptidase with thrombospondin type 1 motif 5)
- NBR1 (NBR1 autophagy cargo receptor)
- OXTR (oxytocin receptor)
- ANK3 (ankyrin 3)
- SOD2 (superoxide dismutase 2)
- PSPH (phosphoserine phosphatase)
- ICAM1 (intercellular adhesion molecule 1)
- TNFAIP8 (TNF alpha induced protein 8)
- KLF4 (KLF transcription factor 4)
- DEPP1 (DEPP autophagy regulator 1)
- CADM1 (cell adhesion molecule 1)
- CDH3 (cadherin 3)
- NFKBIA (NFKB inhibitor alpha)
- AP1S2 (adaptor related protein complex 1 subunit sigma 2)
- MYBPC1 (myosin binding protein C1)
- ALDH2 (aldehyde dehydrogenase 2 family member)
- CXCL3 (C-X-C motif chemokine ligand 3)
- PEG10 (paternally expressed 10)
- CHAC1 (ChaC glutathione specific gamma-glutamylcyclotransferase 1)
- ABLIM1 (actin binding LIM protein 1)
- CRYAB (crystallin alpha B)
- TP53BP2 (tumor protein p53 binding protein 2)
- PCK2 (phosphoenolpyruvate carboxykinase 2, mitochondrial)
- NFKB2 (nuclear factor kappa B subunit 2)
- IMPA2 (inositol monophosphatase 2)

Down-regulated or lower (52):
- ADIRF (adipogenesis regulatory factor)
- CAMP (cathelicidin antimicrobial peptide)
- CCND1 (cyclin D1)
- CCNE2 (cyclin E2)
- CCNF (cyclin F)
- CD40 (CD40 molecule)
- CEACAM1 (CEA cell adhesion molecule 1)
- CEACAM6 (CEA cell adhesion molecule 6)
- CEP15 (centrosomal protein 15)
- CHGB (chromogranin B)
- CHORDC1 (cysteine and histidine rich domain containing 1)
- COL6A1 (collagen type VI alpha 1 chain)
- COL6A2 (collagen type VI alpha 2 chain)
- CPB1 (carboxypeptidase B1)
- CRISP3 (cysteine rich secretory protein 3)
- DUSP6 (dual specificity phosphatase 6)
- EHD3 (EH domain containing 3)
- GOLGA8A (golgin A8 family member A)
- GPNMB (glycoprotein nmb)
- GPX2 (glutathione peroxidase 2)
- HAS2 (hyaluronan synthase 2)
- HMGA2 (high mobility group AT-hook 2)
- HMOX1 (heme oxygenase 1)
- HSPA8 (heat shock protein family A (Hsp70) member 8)
- HSPH1 (heat shock protein family H (Hsp110) member 1)
- IGHM (immunoglobulin heavy constant mu)
- JMJD6 (jumonji domain containing 6, arginine demethylase and lysine hydroxylase)
- KCNJ15 (potassium inwardly rectifying channel subfamily J member 15)
- MAT2A (methionine adenosyltransferase 2A)
- MSMO1 (methylsterol monooxygenase 1)
- MYC (MYC proto-oncogene, bHLH transcription factor)
- NGRN (neugrin, neurite outgrowth associated)
- NOP56 (NOP56 ribonucleoprotein)
- NT5DC2 (5'-nucleotidase domain containing 2)
- OLFM4 (olfactomedin 4)
- PLIN2 (perilipin 2)
- PNP (purine nucleoside phosphorylase)
- PPRC1 (PPARG related coactivator 1)
- PRSS3 (serine protease 3)
- QPCT (glutaminyl-peptide cyclotransferase)
- RGS4 (regulator of G protein signaling 4)
- RPS11 (ribosomal protein S11)
- SERPINB3 (serpin family B member 3)
- SLC20A1 (solute carrier family 20 member 1)
- SNAP25 (synaptosome associated protein 25)
- SORL1 (sortilin related receptor 1)
- SRSF2 (serine and arginine rich splicing factor 2)
- STEAP1B (STEAP family member 1B)
- TBX3 (T-box transcription factor 3)
- TENT5A (terminal nucleotidyltransferase 5A)
- TUBA4A (tubulin alpha 4a)
- UAP1 (UDP-N-acetylglucosamine pyrophosphorylase 1)

Set: LJP006 HME1 3H-gefitinib-10
